Organism: Homo sapiens
Source: Harmonizome dataset Carcinogenome Chemical Perturbation Carcinogenicity Signatures
Set type: small molecule perturbation
Association: gene-small molecule perturbation associations by differential expression of gene following small molecule perturbation
Measurement: gene expression by L1000 assay

Increased expression (36):
CHN1, TIAM1, CIAO3, MEST, ABCC5, CSK, INPP4B, PHKG2, PNKP, CARMIL1, CYCS, MLLT11, PPARG, HERC6, MAMLD1, MCOLN1, NOL3, CEMIP2, PFKL, HLA-DMA, CCL2, CDC45, PIH1D1, PLSCR1, RXYLT1,
UFM1, MX1, SRC, GATA2, PLSCR3, TMED9, ZFP36, GPATCH8, IARS1, EVL, SMAGP

Decreased expression (34):
SLC7A5, DERA, TLR4, CHMP4B, TUBB6, PCCB, ITFG1, HMGCS1, TLCD3A, EDEM1, FGFR4, CCNH, SPAG4, MTA1, TLE1, RBM34, H2BC6, DPPA4, GAN, ITGB1BP1, PANX1, GIN1, FIS1, WDR46, DNAJB6,
PPOX, RBPMS, EPHA1, SEC14L4, FAM117A, PRSS16, SMPD2, COMMD10, SCRT1

Gene set: CRCGN010_HEPG2_24H:J21
4-nitrosomorpholine 5.23 um perturbation at 24 h in HEPG2 (Carcinogenome)
